Benproperine (phosphate)_SNU-423
Homo sapiens, Harmonizome dataset Tahoe Therapeutics Tahoe 100M Perturbation Atlas

Benproperine (phosphate) perturbation in SNU-423 cell line (Tahoe Therapeutics)

Set type: drug perturbation
Association: gene-drug perturbation associations by differential expression of gene following drug perturbation
Measurement: gene expression by RNA-seq

Increased expression (100):
- FN1 (fibronectin 1)
- SPARC (secreted protein acidic and cysteine rich)
- NAMPT (nicotinamide phosphoribosyltransferase)
- CENPF (centromere protein F)
- FNDC3B (fibronectin type III domain containing 3B)
- HSP90AB1 (heat shock protein 90 alpha family class B member 1)
- DCBLD2 (discoidin, CUB and LCCL domain containing 2)
- TOP2A (DNA topoisomerase II alpha)
- ELL2 (elongation factor for RNA polymerase II 2)
- ZNF292 (zinc finger protein 292)
- ITGB1 (integrin subunit beta 1)
- NPM1 (nucleophosmin 1)
- GOLGA4 (golgin A4)
- MARCKS (myristoylated alanine rich protein kinase C substrate)
- CKAP5 (cytoskeleton associated protein 5)
- MSN (moesin)
- SERPINE1 (serpin family E member 1)
- B2M (beta-2-microglobulin)
- STAT1 (signal transducer and activator of transcription 1)
- KIF4A (kinesin family member 4A)
- GARS1 (glycyl-tRNA synthetase 1)
- MATR3 (matrin 3)
- TENT5A (terminal nucleotidyltransferase 5A)
- PARP14 (poly(ADP-ribose) polymerase family member 14)
- DSTN (destrin, actin depolymerizing factor)
- EZR (ezrin)
- ARRDC3 (arrestin domain containing 3)
- P4HA1 (prolyl 4-hydroxylase subunit alpha 1)
- BCLAF1 (BCL2 associated transcription factor 1)
- SMAD3 (SMAD family member 3)
- PABPC1 (poly(A) binding protein cytoplasmic 1)
- ANXA1 (annexin A1)
- TNIP1 (TNFAIP3 interacting protein 1)
- COL1A2 (collagen type I alpha 2 chain)
- MKI67 (marker of proliferation Ki-67)
- RSRC2 (arginine and serine rich coiled-coil 2)
- MYH9 (myosin heavy chain 9)
- XPO1 (exportin 1)
- UBA6 (ubiquitin like modifier activating enzyme 6)
- CDCP1 (CUB domain containing protein 1)
- NUP58 (nucleoporin 58)
- YME1L1 (YME1 like 1 ATPase)
- SPAG9 (sperm associated antigen 9)
- AHR (aryl hydrocarbon receptor)
- DAB2 (DAB adaptor protein 2)
- PRKDC (protein kinase, DNA-activated, catalytic subunit)
- RRAS2 (RAS related 2)
- MICAL2 (microtubule associated monooxygenase, calponin and LIM domain containing 2)
- CENPE (centromere protein E)
- RLIM (ring finger protein, LIM domain interacting)
- RB1CC1 (RB1 inducible coiled-coil 1)
- MYL6 (myosin light chain 6)
- RTN4 (reticulon 4)
- TPM3 (tropomyosin 3)
- RAI1 (retinoic acid induced 1)
- PJA2 (praja ring finger ubiquitin ligase 2)
- CIRSR (corepressor of RBPJ and splicing regulator)
- SYNCRIP (synaptotagmin binding cytoplasmic RNA interacting protein)
- POLR2A (RNA polymerase II subunit A)
- CLTC (clathrin heavy chain)
- MYADM (myeloid associated differentiation marker)
- PTBP2 (polypyrimidine tract binding protein 2)
- SETD5 (SET domain containing 5)
- TPX2 (TPX2 microtubule nucleation factor)
- CSDE1 (cold shock domain containing E1)
- ATP13A3 (ATPase 13A3)
- PGM3 (phosphoglucomutase 3)
- YWHAZ (tyrosine 3-monooxygenase/tryptophan 5-monooxygenase activation protein zeta)
- EHBP1 (EH domain binding protein 1)
- EIF2AK2 (eukaryotic translation initiation factor 2 alpha kinase 2)
- ASPM (assembly factor for spindle microtubules)
- MED23 (mediator complex subunit 23)
- ALCAM (activated leukocyte cell adhesion molecule)
- TENT2 (terminal nucleotidyltransferase 2)
- SETD2 (SET domain containing 2, histone lysine methyltransferase)
- SBF2 (SET binding factor 2)
- DIAPH3 (diaphanous related formin 3)
- PCBP2 (poly(rC) binding protein 2)
- NFKBIZ (NFKB inhibitor zeta)
- FXR1 (FMR1 autosomal homolog 1)
- ZNF451 (zinc finger protein 451)
- NKTR (natural killer cell triggering receptor)
- TXNRD1 (thioredoxin reductase 1)
- EDIL3 (EGF like and discoidin domains 3)
- BIRC3 (baculoviral IAP repeat containing 3)
- ANLN (anillin, actin binding protein)
- TNKS (tankyrase)
- MYOF (myoferlin)
- HNRNPA1 (heterogeneous nuclear ribonucleoprotein A1)
- ARL6IP1 (ARL6 interacting reticulophagy regulator 1)
- USP37 (ubiquitin specific peptidase 37)
- GNAI3 (G protein subunit alpha i3)
- LRRFIP2 (LRR binding FLII interacting protein 2)
- THBS1 (thrombospondin 1)
- KIF18A (kinesin family member 18A)
- IL6ST (interleukin 6 cytokine family signal transducer)
- CPNE8 (copine 8)
- CTNNB1 (catenin beta 1)
- HUWE1 (HECT, UBA and WWE domain containing E3 ubiquitin protein ligase 1)
- ZFC3H1 (zinc finger C3H1-type containing)

Decreased expression (100):
GAPDH HLA-B FTL IER3 TPT1 IGFBP3 GLIS3 TMSB10 AGAP1 MT2A SOD2 EXT1 BICC1 CDH13 MAGI2 SQSTM1 ADM TMEM132D PTMA KYNU INTS6 IQCJ-SCHIP1 HERC4 IMMP2L HMGA2
RAI14 TANC2 ZMYND8 DIAPH2 EPAS1 SIPA1L1 RPS29 EGFR RPS6 RPLP2 SDK1 VIM SPDYA RPLP1 EFNA5 HLA-A STC2 P4HA2 AHNAK RPL37A VCL PITPNC1 ENO2 ACSL4 RPS16
HLA-E PAPPA RPS23 RPS27A N4BP2L2 BASP1 EIF1 RPL9 BTG1 AFF3 NALF1 IGF1R RNF213 RPS24 AKAP12 WSB1 ACTG1 PTPRK ATRX ABCA1 TFPI2 RPL12 NABP1 RPL31 NHS
C3 RPS3 SFRP1 RPL7A GRIN2A SDC4 CBFA2T2 ITGA3 SOX5 RPL38 RPS21 CXCL8 COL6A3 FRMD5 HILPDA FRMPD4 CCBE1 NDRG1 ANKRD10 JAK1 DDIT3 RPS10 RPL19 SMAD2 DST
